Organism: Homo sapiens
Source: Harmonizome dataset CMAP Signatures of Differentially Expressed Genes for Small Molecules
Set type: small molecule perturbation
Association: gene-small molecule associations by differential expression of gene following small molecule perturbation
Measurement: gene expression by microarray

Increased expression (97):
- ABCG4 (ATP binding cassette subfamily G member 4)
- ACAN (aggrecan)
- ACSS3 (acyl-CoA synthetase short chain family member 3)
- ADAP1 (ArfGAP with dual PH domains 1)
- AKR7A2 (aldo-keto reductase family 7 member A2)
- ANKRD12 (ankyrin repeat domain 12)
- AP1S2 (adaptor related protein complex 1 subunit sigma 2)
- ARID4A (AT-rich interaction domain 4A)
- ATAD2B (ATPase family AAA domain containing 2B)
- ATG4B (autophagy related 4B cysteine peptidase)
- ATP2C1 (ATPase secretory pathway Ca2+ transporting 1)
- AXIN1 (axin 1)
- BCLAF1 (BCL2 associated transcription factor 1)
- BTN3A1 (butyrophilin subfamily 3 member A1)
- C2CD2L (C2CD2 like)
- CASP1 (caspase 1)
- CD53 (CD53 molecule)
- CDKN2C (cyclin dependent kinase inhibitor 2C)
- CES3 (carboxylesterase 3)
- CNOT8 (CCR4-NOT transcription complex subunit 8)
- CNTFR (ciliary neurotrophic factor receptor)
- CRCP (CGRP receptor component)
- CSNK1G2 (casein kinase 1 gamma 2)
- CST4 (cystatin S)
- CUL4A (cullin 4A)
- CYP1A1 (cytochrome P450 family 1 subfamily A member 1)
- DGCR2 (DiGeorge syndrome critical region gene 2)
- DUSP6 (dual specificity phosphatase 6)
- EFNB3 (ephrin B3)
- EPOR (erythropoietin receptor)
- FOSL2 (FOS like 2, AP-1 transcription factor subunit)
- FOXO1 (forkhead box O1)
- FSCN1 (fascin actin-bundling protein 1)
- FSCN3 (fascin actin-bundling protein 3)
- FXR2 (FMR1 autosomal homolog 2)
- GLIPR1 (GLI pathogenesis related 1)
- GNAQ (G protein subunit alpha q)
- GOLGA4 (golgin A4)
- GRK6 (G protein-coupled receptor kinase 6)
- HFE (homeostatic iron regulator)
- HIRIP3 (HIRA interacting protein 3)
- HMGCS1 (3-hydroxy-3-methylglutaryl-CoA synthase 1)
- ITPKC (inositol-trisphosphate 3-kinase C)
- KCTD14 (potassium channel tetramerization domain containing 14)
- LMF1 (lipase maturation factor 1)
- MED7 (mediator complex subunit 7)
- MUC5AC (mucin 5AC, oligomeric mucus/gel-forming)
- MVB12B (multivesicular body subunit 12B)
- NADK (NAD kinase)
- NBL1 (NBL1, DAN family BMP antagonist)
- NCKAP1 (NCK associated protein 1)
- NPR3 (natriuretic peptide receptor 3)
- NUDT11 (nudix hydrolase 11)
- NUDT4 (nudix hydrolase 4)
- NUMB (NUMB endocytic adaptor protein)
- OBSL1 (obscurin like cytoskeletal adaptor 1)
- PAK3 (p21 (RAC1) activated kinase 3)
- PLAGL1 (PLAG1 like zinc finger 1)
- PPDPF (pancreatic progenitor cell differentiation and proliferation factor)
- PRDM14 (PR/SET domain 14)
- PRELID3B (PRELI domain containing 3B)
- PTGDS (prostaglandin D2 synthase)
- PTPA (protein phosphatase 2 phosphatase activator)
- RANBP3 (RAN binding protein 3)
- RAPGEF5 (Rap guanine nucleotide exchange factor 5)
- RB1 (RB transcriptional corepressor 1)
- RECQL5 (RecQ like helicase 5)
- RNF167 (ring finger protein 167)
- RPL14 (ribosomal protein L14)
- RPL7 (ribosomal protein L7)
- RRN3 (RNA polymerase I transcription factor RRN3)
- RUSC2 (RUN and SH3 domain containing 2)
- SCARA3 (scavenger receptor class A member 3)
- SLC67A1 (solute carrier family 67 member 1)
- SMC2 (structural maintenance of chromosomes 2)
- SMC5 (structural maintenance of chromosomes 5)
- SP3 (Sp3 transcription factor)
- SPN (sialophorin)
- SPRR1A (small proline rich protein 1A)
- SRGAP3 (SLIT-ROBO Rho GTPase activating protein 3)
- TCF3 (transcription factor 3)
- TFPI (tissue factor pathway inhibitor)
- THADA (THADA armadillo repeat containing)
- TIMM50 (translocase of inner mitochondrial membrane 50)
- TNK2 (tyrosine kinase non receptor 2)
- TOB2 (transducer of ERBB2, 2)
- TPST2 (tyrosylprotein sulfotransferase 2)
- TPT1 (tumor protein, translationally-controlled 1)
- TRHDE (thyrotropin releasing hormone degrading enzyme)
- TSKU (tsukushi, small leucine rich proteoglycan)
- TXNRD2 (thioredoxin reductase 2)
- URI1 (URI1 prefoldin like chaperone)
- WWP2 (WW domain containing E3 ubiquitin protein ligase 2)
- ZC3H7B (zinc finger CCCH-type containing 7B)
- ZFP36 (ZFP36 zinc finger CCCH-type)
- ZNF652 (zinc finger protein 652)
- ZNF721 (zinc finger protein 721)

Decreased expression (99):
STK16, NVL, CFD, OXA1L, ZNF263, ITFG1, GTPBP6, SNX5, EXOC5, KCTD20, DRAP1, SLC30A1, FKBPL, PYCR3, MRPL12, XPC, MUTYH, HOOK2, PLEKHO2, IFI6, HSPBP1, HNRNPF, PSAT1, RUVBL1, CLK3,
ARFIP2, SLC39A7, SPDL1, AKTIP, NDUFA1, RAB36, DCLRE1B, ATAT1, PMVK, KAT2A, CTDNEP1, PSMC3, KIF20B, PUS7L, GSTZ1, ECI1, NRBF2, SLC25A1, EDC4, MRPL48, H2AC25, SERF2, WWC2, TSPAN32, DDIT3,
AIDA, PRAME, AMFR, HSPA4L, RIC8A, ZMYM3, DEPDC1, LIPT1, TULP4, TRAPPC6A, CHST11, PHKA1, RPL11, PMPCA, TFPT, ZNF322P1, BMAL2, ARMC6, PAAF1, SGPP1, TMEM230, CYP27A1, ZNF32, DESI1, MT1HL1,
ACTG2, MFSD12, SUPT3H, DFFB, PRKRIP1, CDC45, AP1B1, DNAJC7, ECHDC1, GTF2H4, ZNF281, OSGEPL1, RRP1, SULT2B1, TWSG1, ZNF394, ELAVL2, ERCC2, EIF2B1, OSGEP, ARHGEF10L, ATP6V1H, APIP, GALR3

Gene list: sulpiride-1887
